Set: Thiazolopyrimidine
Species: Homo sapiens
Database: Enrichr library LINCS L1000 Chem Pert Consensus Sigs
Set type: genes differentially expressed after treatment with a drug or compound
Resource: https://maayanlab.cloud/sigcom-lincs/#/Download

Up-regulated or higher (245):
AURKA, THBS1, FABP1, ESPL1, PRC1, DNAJA1, MAD2L1, CDC42SE1, GAS2, GRB7, GINS1, MCM10, TACC3, GALNT10, MXRA8, TSPAN4, MMD, VANGL1, SMC4, SMAD1, TMEM97, LBR, FSCN1, ELN, KEAP1,
PDCD10, G3BP1, TRIP13, CTPS1, ID3, SPAG5, RB1, ZMIZ1, EPB41L4B, GRWD1, ACTL6A, MELK, WT1, MCM6, THY1, RCAN2, HJURP, SERPINB2, SNAI2, KIF23, NCKAP1, IPO5, CHD1L, CCNA2, PFKP,
LRIG1, COA3, RGS4, RFC3, VRK1, EREG, DBF4, GPSM2, IFRD2, CKS1B, TIPARP, MSL1, GINS2, LMNB1, IL7R, ANPEP, RACGAP1, TXNDC9, CCL2, TUBB4B, STUB1, AURKB, GPR88, TYMS, SRM,
NEK2, NRP1, CCNF, FST, RRM2, HES1, MUC16, LYPD1, NSD2, CAPRIN2, CXCL9, SUV39H1, NUP62, PIMREG, MRE11, TRMT13, TMEM106C, PFN2, CCL19, PIP4K2B, IL17RB, KYNU, RAD51, IRAK1, DCK,
MCM4, MCM5, PRKCI, HDAC2, HSPH1, PDGFRA, PLK1, CDCA3, DOCK4, ACSL4, FANCI, UBE2E3, ZWINT, CDC20, ESRP2, PSRC1, ECT2, DSCC1, CAD, HMGB3, CDC25B, HAS2, UBE2C, CDC7, SGMS1,
TNS3, LMNB2, FKBP9, TPX2, ABCC4, KIF4A, ABCE1, KIF18B, CDCA8, CCNB2, YWHAH, FEN1, LRFN4, GBP1, BUB1, ATP13A3, MOK, MRPL15, GTSE1, CCND1, NCAPH, SOCS5, FAP, OIP5, TMEM164,
HMGB2, ENAH, RCN1, ADGRF5, PTTG1, KPNA2, MAGEA3, CENPF, NTHL1, FOXM1, DICER1, DEPDC1, NSMAF, LMNA, BIRC5, CDK1, ODC1, DDX39A, RNPS1, DLC1, CALB1, ROCK2, DUSP7, TOP2A, RRS1,
BRCA1, VPS72, CD69, NUSAP1, HMGA2, PDE4DIP, RASA1, TSPAN8, PBK, CEP55, TUBB3, SPEN, FEZ2, CD8A, DEK, TEX30, PLCXD1, ANP32E, MYBL1, PSMD10, PCOLCE, GGH, HSPA8, CDKN3, GLS,
CIT, ATP8A1, PLS3, SPDL1, NUP50, JMJD6, ROBO1, SLC39A8, DUSP3, ITGAV, APOBEC3B, NEIL3, CHN1, SLC25A15, JADE2, CD84, NFATC4, DIPK1A, FHOD1, ADARB1, SON, NVL, SPRED2, POLE2, NF1,
CCNB1, DLGAP5, ASPM, INAVA, CXCL11, CHORDC1, TM4SF1, VOPP1, MCM2, KIF20A, IGFBP1, CLEC11A, RIN2, PPP1R14B, HMMR, ARHGEF12, MPRIP, SPC25, BOP1, TIMM13

Down-regulated or lower (246):
ABHD4, ACKR3, ACTB, ADAM10, ADIRF, ALDH1A3, ALDOC, ALOX5, ANXA10, ANXA3, APOD, AQP1, ARHGAP29, ARL1, ARMCX3, ASNS, ATF3, ATF4, ATP5MC2, ATP5PD, ATP6V1G1, AUH, BCKDHA, BEX1, BLNK,
BLVRA, BNIP3L, BTG1, BTG2, BUD31, CA12, CA2, CALCOCO2, CANX, CAPG, CAV2, CCDC28A, CCNG1, CCNG2, CD55, CDK2AP2, CDK7, CDKN1A, CDKN1C, CFD, CHMP2A, CIRBP, CITED2, CLASRP, CLIC4,
CLU, COG5, COX6A1, COX7A1, COX7C, CSNK1A1, CTSD, CYBA, DDIT3, DDIT4, DDOST, DES, DHRS3, DHX40, DIXDC1, DLST, DNAJA3, DNAJB9, DNAJC7, DUSP5, DUSP6, EAPP, ECI1, EDN3, EEF1A2,
EEF2, EIF2S3, EIF5A, ELOB, EMC7, EZR, FABP4, FDXR, FGF9, FGFR1, FHL1, FIS1, FKBP2, FOXF1, GABARAPL1, GABRP, GADD45A, GANAB, GHITM, GLRX, GM2A, GYPC, HBB, HBP1, HEBP2,
HECA, HERPUD1, HLA-B, HMOX1, HS3ST1, HSP90B1, HSPA13, HSPA5, HSPA9, HYOU1, IFITM1, IFT57, IGFBP2, INSR, ISCU, ITGA6, KCNK3, KCNMB1, KLF4, KLHL24, LARP6, LITAF, LSR, LTF, MAGED2,
MAGT1, MAOB, MAP1LC3B, MAPKAPK2, MAPT, MATN2, MCAM, MDFIC, ME1, MGP, MKNK2, MME, MS4A3, MSMB, MT1E, MTUS1, MXI1, NCAM1, NEBL, NFIL3, NHERF1, NINJ1, NPIPB3, NR2F2, NUPR1,
OGA, OLFM4, OLFML2A, OSBP, P2RX4, P4HB, PCP4, PDAP1, PDCD4, PDIA3, PDIA4, PDZK1IP1, PLAAT3, PMAIP1, PNMA8A, PRDX2, PRKACA, PROM1, PSAP, PTGER4, QPCT, RAB11FIP1, RAD23B, RARRES2, RASSF2,
REEP1, RELB, RETREG1, RGS2, RNASET2, RPL36, RPS27L, RRBP1, S100P, SARAF, SAT1, SCD, SCD5, SDF2L1, SEL1L3, SEMA6A, SERF2, SERINC1, SERPINA3, SERPINA5, SERPINB5, SERPINB9, SESN1, SH3BGR, SLC16A4,
SLC2A10, SLC2A5, SLC38A1, SLC6A14, SLC6A8, SOD2, SPOCK1, STX1A, STX3, SUPV3L1, SYT1, TBCA, TCN1, TFF1, TFF3, TMEM243, TMEM255A, TMSB15A, TMT1A, TNFRSF10B, TNFSF10, TPD52, TPD52L1, TPM2, TRAM1,
TRAPPC6A, TRH, TRIB3, TRIM22, TWF2, TXNIP, TXNL4B, UBXN7, VIM, WIPI1, WSB1, YIPF6, YPEL5, ZKSCAN1, ZNF264, ZNF274, ZNF277, ZNF304, ZNF419, ZNF451, ZNF586
